Set: IFNA-BT20
Species: Homo sapiens
Database: Enrichr library LINCS L1000 Ligand Perturbations
Set type: genes differentially expressed after treatment with a ligand
Resource: https://clue.io/

Up-regulated or higher (137):
- ADAR (adenosine deaminase RNA specific)
- AIM2 (absent in melanoma 2)
- APOBEC3G (apolipoprotein B mRNA editing enzyme catalytic subunit 3G)
- APOL1 (apolipoprotein L1)
- APOL3 (apolipoprotein L3)
- APOL6 (apolipoprotein L6)
- ATF3 (activating transcription factor 3)
- AZGP1 (alpha-2-glycoprotein 1, zinc-binding)
- BST2 (bone marrow stromal cell antigen 2)
- BTN3A2 (butyrophilin subfamily 3 member A2)
- BTN3A3 (butyrophilin subfamily 3 member A3)
- C1QB (complement C1q B chain)
- C1R (complement C1r)
- C1S (complement C1s)
- CASP1 (caspase 1)
- CASP7 (caspase 7)
- CCL8 (C-C motif chemokine ligand 8)
- CD24 (CD24 molecule)
- CD38 (CD38 molecule)
- CD74 (CD74 molecule)
- CEACAM1 (CEA cell adhesion molecule 1)
- CFB (complement factor B)
- CHMP5 (charged multivesicular body protein 5)
- CTSC (cathepsin C)
- CTSS (cathepsin S)
- CXCL10 (C-X-C motif chemokine ligand 10)
- CXCL11 (C-X-C motif chemokine ligand 11)
- CXCL13 (C-X-C motif chemokine ligand 13)
- CXCL9 (C-X-C motif chemokine ligand 9)
- DDX60 (DExD/H-box helicase 60)
- DHX58 (DExH-box helicase 58)
- DUSP5 (dual specificity phosphatase 5)
- EIF2AK2 (eukaryotic translation initiation factor 2 alpha kinase 2)
- FXYD3 (FXYD domain containing ion transport regulator 3)
- GBP1 (guanylate binding protein 1)
- GBP2 (guanylate binding protein 2)
- GCH1 (GTP cyclohydrolase 1)
- HCP5 (HLA complex P5)
- HERC5 (HECT and RLD domain containing E3 ubiquitin protein ligase 5)
- HERC6 (HECT and RLD domain containing E3 ubiquitin protein ligase family member 6)
- HLA-B (major histocompatibility complex, class I, B)
- HLA-C (major histocompatibility complex, class I, C)
- HLA-DPA1 (major histocompatibility complex, class II, DP alpha 1)
- HLA-DRA (major histocompatibility complex, class II, DR alpha)
- HLA-E (major histocompatibility complex, class I, E)
- HLA-F (major histocompatibility complex, class I, F)
- HLA-G (major histocompatibility complex, class I, G)
- ICAM1 (intercellular adhesion molecule 1)
- ICAM2 (intercellular adhesion molecule 2)
- IDO1 (indoleamine 2,3-dioxygenase 1)
- IFI16 (interferon gamma inducible protein 16)
- IFI27 (interferon alpha inducible protein 27)
- IFI30 (IFI30 lysosomal thiol reductase)
- IFI35 (interferon induced protein 35)
- IFI44 (interferon induced protein 44)
- IFI44L (interferon induced protein 44 like)
- IFI6 (interferon alpha inducible protein 6)
- IFIH1 (interferon induced with helicase C domain 1)
- IFIT1 (interferon induced protein with tetratricopeptide repeats 1)
- IFIT2 (interferon induced protein with tetratricopeptide repeats 2)
- IFIT3 (interferon induced protein with tetratricopeptide repeats 3)
- IFIT5 (interferon induced protein with tetratricopeptide repeats 5)
- IFITM1 (interferon induced transmembrane protein 1)
- IFITM2 (interferon induced transmembrane protein 2)
- IFITM3 (interferon induced transmembrane protein 3)
- IGHM (immunoglobulin heavy constant mu)
- IGL (immunoglobulin lambda locus)
- IL15RA (interleukin 15 receptor subunit alpha)
- INPP1 (inositol polyphosphate-1-phosphatase)
- IRF1 (interferon regulatory factor 1)
- IRF7 (interferon regulatory factor 7)
- IRF9 (interferon regulatory factor 9)
- ISG15 (ISG15 ubiquitin like modifier)
- ISG20 (interferon stimulated exonuclease gene 20)
- JADE2 (jade family PHD finger 2)
- LAMP3 (lysosome associated membrane protein 3)
- LAP3 (leucine aminopeptidase 3)
- LGALS3BP (galectin 3 binding protein)
- LGALS9 (galectin 9)
- LGMN (legumain)
- LY6E (lymphocyte antigen 6 family member E)
- MCUB (mitochondrial calcium uniporter dominant negative subunit beta)
- MDK (midkine)
- ME2 (malic enzyme 2)
- MICB (MHC class I polypeptide-related sequence B)
- MX2 (MX dynamin like GTPase 2)
- MYD88 (MYD88 innate immune signal transduction adaptor)
- NMI (N-myc and STAT interactor)
- OAS1 (2'-5'-oligoadenylate synthetase 1)
- OAS2 (2'-5'-oligoadenylate synthetase 2)
- OAS3 (2'-5'-oligoadenylate synthetase 3)
- OASL (2'-5'-oligoadenylate synthetase like)
- PARP12 (poly(ADP-ribose) polymerase family member 12)
- PHF11 (PHD finger protein 11)
- PLAAT4 (phospholipase A and acyltransferase 4)
- PLAC8 (placenta associated 8)
- PLSCR1 (phospholipid scramblase 1)
- PSMB8 (proteasome 20S subunit beta 8)
- PSMB9 (proteasome 20S subunit beta 9)
- RAD9A (RAD9 checkpoint clamp component A)
- RIGI (RNA sensor RIG-I)
- RSAD2 (radical S-adenosyl methionine domain containing 2)
- RTP4 (receptor transporter protein 4)
- SAMD9 (sterile alpha motif domain containing 9)
- SAMHD1 (SAM and HD domain containing deoxynucleoside triphosphate triphosphohydrolase 1)
- SCO2 (synthesis of cytochrome C oxidase 2)
- SECTM1 (secreted and transmembrane 1)
- SERPING1 (serpin family G member 1)
- SHFL (shiftless antiviral inhibitor of ribosomal frameshifting)
- SIGLEC1 (sialic acid binding Ig like lectin 1)
- SLC15A3 (solute carrier family 15 member 3)
- SOCS1 (suppressor of cytokine signaling 1)
- SP100 (SP100 nuclear body protein)
- SP110 (SP110 nuclear body protein)
- SP140L (SP140 like nuclear body protein)
- SPATS2L (spermatogenesis associated serine rich 2 like)
- SRGN (serglycin)
- STAT1 (signal transducer and activator of transcription 1)
- STOM (stomatin)
- TAP1 (transporter 1, ATP binding cassette subfamily B member)
- TDRD7 (tudor domain containing 7)
- TLK2 (tousled like kinase 2)
- TLR3 (toll like receptor 3)
- TMEM140 (transmembrane protein 140)
- TNFAIP3 (TNF alpha induced protein 3)
- TNFSF10 (TNF superfamily member 10)
- TRANK1 (tetratricopeptide repeat and ankyrin repeat containing 1)
- TRIM14 (tripartite motif containing 14)
- TRIM21 (tripartite motif containing 21)
- TRIM22 (tripartite motif containing 22)
- TYMP (thymidine phosphorylase)
- UBA7 (ubiquitin like modifier activating enzyme 7)
- UBE2L6 (ubiquitin conjugating enzyme E2 L6)
- USP18 (ubiquitin specific peptidase 18)
- WARS1 (tryptophanyl-tRNA synthetase 1)
- XAF1 (XIAP associated factor 1)
- ZC3HAV1 (zinc finger CCCH-type containing, antiviral 1)

Down-regulated or lower (167):
ABCD3, ABHD2, ADGRG2, ADSL, AGAP1, AGR2, AHNAK, AHNAK2, AKR1B10, ANGPT1, ANOS1, ANP32A, ANPEP, ANXA5, ANXA6, AP2B1, ARB2A, ASCL1, ASRGL1, ATP2B1, ATXN1, AZU1, BEX1, BHLHE41, C14orf132,
C1orf116, CALCA, CAMK2N1, CAP2, CBX1, CBX6, CCK, CEBPA, CERK, CHI3L1, CHST2, CLDN10, COL4A5, COLEC12, CPD, CRIP1, CRYAB, CSTA, CTNND2, CTSH, CX3CR1, CXCL5, DAAM1, DBI, DIO2,
DKK1, DKK4, DLGAP5, DLK1, DMD, DOK5, DUSP22, EGLN3, EIF3L, EIF4B, FBP1, FCER1A, FOXD1, FXR1, GAS2L1, GATA2, GNA15, GSTM3, GSTT1, HBB, HEATR1, HMGCS1, HOPX, HOXB2, HOXC6,
HS3ST1, HSPA8, HSPB8, ID4, IGSF3, IMPA2, INSIG2, KCNMA1, KCNN2, KIAA0232, KIF1A, KIF5B, LAGE3, LEPR, LGALS1, LGALS3, LIMCH1, LMO3, LOC100505650, LRP4, LTA4H, LTBP2, MAGEA12, MAGEA3, MAGEA6,
MAL, MATN2, MPZL2, MSX1, NACC2, NFATC3, NPTX2, NPY1R, NR2F2, NRCAM, NRN1, OXCT1, OXTR, PAFAH1B1, PEG3, PEX11A, PHKB, PKIA, PLK1, PPL, PPP1CB, PPP2R5C, PRKCA, PRKDC, PRSS21,
PTN, QPCT, RAI2, RGCC, RGS2, RNASE2, RTN1, RXRA, SACS, SAMM50, SERPINA1, SFN, SFTPB, SLC24A3, SLC34A2, SLC35F2, SLC75A1, SLC7A11, SORL1, SPON1, ST13, STEAP3, STON1, SULT1C2, SYNE3,
SYT17, TAF9B, TAGLN2, TBX3, TENM1, TGFBR3, TMF1, TRAK2, TSC22D3, TSPAN8, VNN1, WIF1, WNT5A, XPO7, ZBED2, ZNF185, ZW10
